Organism: Homo sapiens
Source: Enrichr library L1000 Kinase and GPCR Perturbations
Set type: genes differentially expressed after knockdown, knockout, mutation or overexpression of the named gene
Resource: https://clue.io/

Up-regulated or higher (300):
GLRA2, NALF2, PITX3, VCX2, NAB2, FARP1, PFKFB1, LPAL2, IVD, RASA3, TIAM2, GEMIN7, OPN1SW, DNASE2B, BBS9, DRD5, ABCC8, MAPK4, CLBA1, DHRS12, DNAH2, BPNT1, MAU2, DUSP11, LOC100131298,
AGO4, ABO, TBC1D8B, SLC8B1, GH1, TRIM2, LOC100130331, LOC729164, PLXNB1, PTPRD, NCR1, SLC7A4, PTPN21, SLFN12, IL5RA, ID2B, GSTM5, MAP3K19, POU5F1P3, TFF3, UTS2, AMBRA1, RIOK2, SLC6A5, GPATCH4,
YIPF6, SLC49A3, ID4, DOP1A, PPID, MASP1, OAZ1, TMEM212, KIR2DS3, RPL23AP7, NHLRC2, TMEM39A, RUNDC3A, OR52A1, ERICH1, GABRR2, DDO, SLC26A1, PDCD1LG2, MC2R, FGF4, SP100, DGCR11, NTSR2, ZNF770,
IKZF4, RARS1, SNCA, PML, MROH7, STARD8, AKIP1, GPR162, SNX13, STK10, ZNF79, GTF2F2, ADAMTS6, FRMD4B, POLR2J4, HLX, NFE2L2, NTN1, AHI1, C10orf95, HECW1, MYBPH, DOCK9, TP53AIP1, GPR50,
C5AR2, CERS6, VPS52, TAS2R1, PEX12, ADCY9, MASP2, ZSCAN9, TAT, KLHL22, GPR65, SUGP2, NEU3, PLIN2, ERCC4, RBMX, BCL2L10, KCNC1, UEVLD, ORC4, DRC11, TRHR, TBX6, UBXN4, MAPK8,
ARL2BP, PTAFR, FAM76A, LRRN2, KPLCE, RHO, CXCL13, GJD2, THRB, EHD4, TXNIP, PSORS1C2, RBPJ, TSPY1, DCAKD, CISD1, CEP43, MED27, TOP3B, TRBV10-2, CAMK2A, LMBR1L, SPATA2L, KLHL26, IQCE,
TECTA, CRTAC1, ABHD18, IL26, CLIC2, CYP26A1, ZNF292, PIK3R5, MED25, GSTA3, CXCR4, HDAC11, SYT12, SLC38A10, AGPAT4, ROCK2, LOC100130741, UCP1, MAP1A, FBXW10B, FARP2, HR44, ARFRP1, ITIH3, CEACAM4,
HADHB, SLC5A5, H3C6, NPY6RP, CHRND, ZFP30, BRD9, SH3TC2, FER1L4, L2HGDH, CMKLR1, TUBA8, PROP1, KLHL9, ALPP, LOC100507009, CD300C, CD40, ADAMTS2, SLC17A4, GPR45, CLDN14, CHRNA4, NRL, INSRR,
ZKSCAN1, CFAP74, ACKR2, NFATC4, CAPN2, PRLH, F2RL3, CSF1, ZKSCAN5, TUBGCP4, PDX1, SLC10A1, RMC1, RPL6, RAB3GAP1, H6PD, TOB2, NPIPB3, EIF3M, STAM2, PTPRG, PRAMEF12, LYN, OPRK1, CIDEA,
OSBP2, CDC42BPB, NUP42, NOX3, GHRHR, UPK1A, ERAP2, PSG7, ARHGEF38, ZFHX2, FPGT, KIDINS220, ZNF140, PSG3, FAM234B, MGAT4C, FGF1, STXBP3, MRNIP, CARTPT, HPR, NPPA, SLC38A7, TRPM1, OS9,
HSD11B1, SERPINI2, WDR25, EDA, ME3, ZNF215, HERC6, KLKB1, POFUT2, NOS1, DENND2B, NEK4, ADPRH, PLCB2, SUPT7L, CCDC30, RBM48, ATXN3, CSDC2, BPY2, PCDHA9, WHR1, OR7C2, SLC15A1, ALDH1L1,
MIR600HG, ACP1, ZBTB7B, POU5F1P4, CSRP2, NUP214, PTGER4, UNC5C, AGAP2, ATP6V1C1, AKAP8L, TSN, CCR4, PHAF1, REG1CP, KCNA10, ZNF44, AP1G2, NDST4, DRP2, IL21, RAP2B, KCNA6, RNASE6, TAF4B

Down-regulated or lower (300):
CPA1, POLR2A, CAPN10, SZRD1, AFF1, PSD4, MBNL1, ATXN2L, GP2, CDKN3, POLR2L, BMP6, CLUH, PTOV1, EIF1B, TRIP13, PUS1, SMC2, TKT, SAV1, DAD1, NAALADL1, RRP7A, RNASET2, POU3F1,
C1orf159, AIMP2, KMT5A, FNDC8, SLC7A1, THAP1, NT5C, LARS2, BIRC5, HCFC1, SAR1A, KAT6A, LUC7L2, PVRIG, CCSER2, QSER1, IDI1, PLK4, CD96, ANXA4, PRRG2, CYP24A1, DBNDD1, NECTIN1, GLUD2,
CACNG1, FAM186A, RPP30, OPRL1, DPF3, ARHGEF1, NUP107, PRDM8, SLC25A10, COPS7B, HDAC6, LIMK1, CHTOP, CARM1, CHD4, ZNF484, C16orf95, USP24, CELA3A, SPDL1, PUF60, SPPL2B, FAM174C, DYRK1A, CRABP1,
PLK1, CDC20, ABCB8, SLC19A1, KDSR, SNAPC5, NARS1, ADSL, IGSF3, SLC9A8, GRIP2, ADNP2, CPA2, TOP2A, UBN1, ERI3, EEF1A1, CBL, ZBTB24, TIMELESS, TUBG2, TMPO, CST2, KRT7, CIAO1,
CCDC51, H2AX, XPOT, DEPDC1, SPEF1, TMSB10, PGP, LOC100506935, KRT81, TPI1, FEN1, MTG1, GNG3, PTPA, CSTF1, ADGRF5, POLE, ECSIT, OLAH, UBE2G1, ASIC3, RNMT, BICD2, DNA2, AK2,
COL18A1, TMEM248, NUDT1, TYMS, KRABD4, GPR25, KPNB1, FYCO1, PSMG1, NCLN, BAZ2A, MYO10, DRD4, CETP, SNX1, MPL, STOML2, WDR4, OTUD3, CLPS, PFAS, POU6F1, CFTR, TOP3A, DCAF8,
TULP1, ANKRD40, RAN, PRRC2A, ZNF646, ALDH1A1, ATF1, MYNN, FUZ, ABHD17B, NAA60, NCAPG2, KIF24, STMN1, POLR1G, UCHL5, OTUD4, CEP164, POLB, EEF1A2, EPHB4, GOLGA7, CAMTA1, FOXN2, DCAF13,
SKIC2, ADM, ZNF32, THAP4, RBM5, IL2, CR2, TASOR, FOXM1, MGAT4B, PLA2G3, ZNF334, HSPA6, TOMM70, CRY1, GTSE1, DDX28, ELP1, PPM1G, H2AC8, NME1, REPS1, NDUFA7, SMARCD1, LHX5,
BLOC1S1, CTAGE9, SQSTM1, KCTD7, KIF23, CMPK1, CAD, CLN6, YY2, SNX6, NUP205, MLEC, POLE2, RIF1, PRKCG, HMGN1, CMC2, C1QBP, SRSF7, HOMER3, EIF4G2, PSMB6, SLC38A2, CFAP45, SRSF2,
HABP2, KRR1, H2AZ1, CAP1, KCNC2, POLQ, GALE, UMPS, MUS81, KPNA2, AMH, CLTC, CPEB3, EDC4, HCRT, WDR62, DDX47, ATP5F1C, NRF1, ZSWIM8, TXNRD2, SLC2A1, PIK3C3, CREBBP, MRM3,
ABI2, OSBPL10, MPP1, PCM1, ZWINT, UQCR10, DNAJC9, TROAP, RMND5B, FTL, MLH1, SETD2, ABRAXAS2, POP1, HSPA5, MAP4, SEPTIN9, NPHS1, TLL2, ZNF675, RBCK1, DNAJC1, ZMYM4, ATP5PF, ME1,
PHF7, RPL23A, LSM12, POLR3K, KANK3, NAA80, IARS2, CENPM, B4GALT4, SLC2A4RG, DDX50, POLR2C, FBXO5, AP1S1, DLGAP5, UBE2O, NIPBL, LPA, MIF, PITPNA, PFN1, SLC5A2, RANGAP1, SLC37A4, CCNF

Set: RXRG knockdown 96h A549
